CRCGN017_MCF10A.WT.HP_24H:N20
Homo sapiens, Harmonizome dataset Carcinogenome Chemical Perturbation Carcinogenicity Signatures

trisodium 5-oxo-1-(4-sulfonatophenyl)-4-[(e)-(4-sulfonatophenyl)diazenyl]-2,5-dihydro-1h-pyrazole-3-carboxylate 33.62 um perturbation at 24 h in MCF10A.WT.HP (Carcinogenome)

Set type: small molecule perturbation
Association: gene-small molecule perturbation associations by differential expression of gene following small molecule perturbation
Measurement: gene expression by L1000 assay

Increased expression (9):
ST3GAL5, ACAA1, ARID5B, PDLIM1, SKIC8, TRAPPC6A, RFC5, DUSP11, PCBP4

Decreased expression (15):
MRPS2, SNX7, PPP1R26, CD320, DNAJA3, SEC16A, ELAC2, SLC7A5, MAP4K4, PAEP, MED22, REXO4, PRRC2B, PFN1, SETX
